Organism: Homo sapiens
Source: Enrichr library Drug Perturbations from GEO
Set type: genes differentially expressed after treatment with a drug or compound
Resource: http://www.ncbi.nlm.nih.gov/geo/

Up-regulated or higher (248):
ACAA1, ADA, AHCY, AIF1, AKR7A2, AMY1A, AP2M1, APEX1, ARHGEF18, ARHGEF6, ARL6IP5, ATP5MC2, ATP5MG, AZU1, B2M, BASP1, BEX1, BIK, BLVRB, BTF3, C12orf57, CACNA2D3, CAT, CCNB1IP1, CCNG1,
CCR2, CD302, CD37, CD74, CDIPT, CDK5RAP3, CEBPA, CES1, CFD, CLEC11A, CLNS1A, COMMD6, COMMD8, COTL1, CSDE1, CST3, CSTA, CTSG, CUTA, CXCR4, DTX4, EBPL, EEF1B2, EEF1D, EEF1G,
EEF2, EIF2S3, EIF3D, EIF3E, EIF3F, EIF3G, EIF3H, EIF3K, EIF3L, EIF4A2, ELANE, ENPP2, EPB41L4A-AS1, ERP29, EVI2B, F13A1, FAU, FBL, FGL2, GABARAP, GABARAPL2, GAS5, GPR160, GRN, GSTP1,
H2BC12, H3P6, HADHB, HAUS4, HCLS1, HCST, HERC2P9, HEXB, HINT1, HLA-A, HLA-B, HLA-C, HLA-DMA, HLA-DPA1, HLA-DRA, HLA-DRB1, HLA-DRB5, HLA-E, HLA-J, HNRNPA0, HSD17B11, IFITM2, IGF1, IMPDH2, IRX3,
ITM2B, ITM2C, KIT, KYNU, LAMP5, LAPTM4A, LAPTM5, LPXN, LTA4H, LY75, LY86, LYZ, MAN2B1, MFSD1, MPEG1, MS4A3, MS4A6A, MT1E, MT1F, MT2A, MYO1G, NACA, NAP1L1, NCKAP1L, NCOA4,
NDUFA12, NDUFB11, NDUFB5, NDUFS3, NONO, NOP53, NREP, NSA2, OPN3, OXA1L, PABPC4, PDLIM1, PEBP1, PFDN5, PGLS, PLAC8, PLD4, PPA1, PPP1CC, PPT1, PRTN3, PSAP, PSMB4, PTRHD1, QARS,
RAB8A, RACK1, RNASE2, RNASEK, RNASET2, RPL10, RPL10A, RPL11, RPL12, RPL13, RPL14, RPL15, RPL17, RPL18, RPL19, RPL22, RPL22L1, RPL24, RPL26, RPL28, RPL29, RPL3, RPL30, RPL31, RPL32,
RPL34, RPL35, RPL36, RPL36A, RPL4, RPL5, RPL6, RPL7A, RPL9, RPLP0P6, RPS11, RPS12, RPS13, RPS14P3, RPS15A, RPS20, RPS25, RPS26, RPS27, RPS4X, RPS4Y1, RPS5, RPS7, RPS8, RPS9,
RPSA, RSRP1, RTRAF, S100A4, SAMHD1, SERPINF1, SH3BGRL, SLC25A6, SLC35E2B, SMIM26, SNHG19, SNHG29, SNHG32, SNHG6, SNHG8, SNX3, SPCS1, SPINT2, SRP14, SRSF5, STAR, TENT5A, TGFBI, TGM5, TIMP1,
TMBIM4, TMEM14C, TMEM230, TNFSF13B, TOMM20, TOMM7, TRAPPC6A, TRPM4, TSPO, TXNIP, TYROBP, UBA52, UFC1, UQCRC2, UXT, VAMP8, VIM, VKORC1, VPS28, VPS51, WDR83OS, ZBTB33, ZFAS1

Down-regulated or lower (352):
AARS1, ACAT2, ACLY, ACSL1, ACSL3, ACTB, ACTN1, ADGRE5, ALAS1, ALDOA, ALDOC, ALOX12, ALYREF, ANP32B, AP1S2, ARCN1, ARF4, ARPC2, ATF4, ATF5, ATP5MC3, ATP5ME, ATP5MK, ATP5PF, BCAP31,
BIN2, BNIP3, BOLA2, BOLA3, BUB1B, C1QBP, CAP1, CAPG, CCL5, CCND3, CCT7, CCT8, CDC123, CDC20, CDC42EP3, CDCA7L, CDK2AP2, CEBPB, CEBPG, CELF2, CENPW, CFL1, CHCHD10, CHCHD2, CHMP2A,
CHSY1, CKS2, CLIC1, CMPK2, COPE, COPG1, COX6C, COX8A, CRELD2, CYP51A1, DAD1, DAZAP1, DBI, DCTN4, DDIT4, DDX21, DDX39A, DEK, DHCR24, DNAJB11, DPM1, DPYSL2, DUT, EBP, EEF1A1,
EGR1, EIF1, EIF2S2, EIF4A1, EIF4EBP1, EIF4H, ELOC, EMB, EMP3, ENO1, ERH, ESYT2, EXOSC8, FABP5, FADS1, FAM107B, FASN, FCGR1BP, FCGR1CP, FDFT1, FDPS, FEN1, FLT3, FTH1, FTH1P5,
FTL, GAPDH, GARS1, GBE1, GINS1, GLO1, GMFG, GMNN, GNG5, GNL3, GOLGA8H, GOLPH3, GPI, GPX4, GRB2, H2AZ1, H3-3B, HAT1, HDHD5, HERPUD1, HMGB2, HMGCR, HMGCS1, HMGN2, HMMR,
HNRNPA2B1, HNRNPC, HNRNPF, HNRNPK, HOXA9, HPCAL1, HSP90AA1, HSP90B1, HSPA5, HSPA8, HSPA9, HSPB1, HSPD1, HSPE1, HYOU1, IARS1, IDI1, IER2, IFI6, IL17RA, IL4I1, INSIG1, ISG15, ITGAL, ITGB2,
JUND, KCNN2, KDELR2, LAP3, LBR, LCP1, LDHA, LDHB, LGALS1, LMNB1, LMO2, LOC100507625, LONP1, LPCAT1, LSM4, LST1, MACROH2A1, MANF, MAPK6, MARS1, MCEMP1, MCM2, MCM4, MCM6, MCM7,
MCUR1, MEF2C, MIF, MIR1244-3, MIR155HG, MOB3A, MORF4L2, MRPL13, MRPL33, MRPL51, MSMO1, MSN, MT-ATP6, MT-CO1, MT-CO2, MT-ND4, MTDH, MTHFD2, MXI1, MYB, MYBPH, MYDGF, NARS1, NCAPG, NCF1,
NCF1C, NDRG1, NDUFB9, NDUFS5, NDUFV2, NME1, NOP10, NOP58, NUCLEOLIN, NUDT5, OAZ1, P4HB, PAG1, PAICS, PCNA, PDIA3, PDIA4, PDIA6, PFN1, PGAM1, PGK1, PIM1, PKM, PLAUR, PLEK,
PLP2, POMP, PPIA, PPIB, PPP1R27, PRC1, PRDX1, PRDX5, PRELID1, PRMT1, PSAT1, PSMA4, PSMB1, PSMD8, PSME2, PTBP1, PTGES3, PTMA, PTMAP5, PTPN6, PTTG1IP, PYGL, RAB27A, RAB6A, RAD21,
RAN, RFLNB, RHOA, RILPL2, RNASEH2A, RPA3, RPL36AL, RPN1, RPN2, RPS27L, RRM1, RRM2, RTN4, RUMY4, SATB1, SCD, SDF2L1, SEC11C, SEC61B, SEC61G, SELENOK, SEM1, SETP4, SHCBP1, SHMT2,
SLBP, SLC16A3, SLC1A5, SLC20A1, SLC2A5, SLC35B1, SLC38A2, SLC39A4, SLC3A2, SLC7A5, SLIRP, SMC4, SNRPD1, SNRPD2, SNRPD3, SNRPG, SPCS2P4, SQLE, SRGN, SRRT, SRSF2, SRSF9, STIP1, STT3A, SUB1,
SURF4, SUSD1, TAGLN2, TARP, TARS1, TBL2, TCIRG1, TCP1, TFRC, TGFBR1, TIMM10, TMED2, TMEM167A, TMEM258, TMEM97, TMSB4X, TOMM40, TOMM6, TPI1, TRIB3, TUBA1B, TUBA1C, TUBA4A, TUBB4B, TUBB6,
TXN, TXNDC5, UAP1, UBA2, UBC, UBE2C, UBE2E1, UBE2M, UBE2S, UBE2T, UBL5, UCK2, UGCG, UHRF1, UQCRC1, VASP, VDAC1, VRK1, WARS1, XBP1, XPOT, YARS1, YBX1, YWHAG, ZFR,
ZNG1A, ZWINT

Gene list: EPZ004777 56962336 human GSE29828 sample 2649
Study: GSE29828
